Gene set: Parkinson's Neurons (WT GBA) 33 Day Differentiation GSE62642
Species: Homo sapiens
Database: Enrichr library RNA-Seq Disease Gene and Drug Signatures from GEO
Study: GSE62642
Set type: genes differentially expressed between conditions of a GEO RNA-seq study
Resource: http://www.ncbi.nlm.nih.gov/geo/

Up-regulated or higher (496):
MMP17, CCNL1, PLXNA1, NR4A1, MFAP4, SERPINF1, CYP26C1, PGAP1, GLUL, CASK, ROBO1, CHRDL1, GLG1, ATP9A, MT-CO2, FKBP10, IRS2, NPTX2, LHX9, CCDC88A, SOX11, ADAMTSL1, RBBP6, COL6A2, AGAP1,
RUFY3, SIK2, RHOB, ARHGAP21, YWHAG, TRABD2B, MUC5B, HES1, SNN, FAR2P2, CD164, ZNF83, ATCAY, CBFA2T2, ENC1, AL049829, TRPM4, CALM1, CDV3, GPI, MTRNR2L12, CCND2, TXLNG, P4HB, PDE4D,
RPS18, CELSR1, SLC2A3, RFX4, IGFBP5, DCLK2, CMIP, MARCKS, NFE2L1, P4HA2, ECEL1, FOS, CCPG1, BCL6, FRMD4A, SCARB2, CDH1, EPCAM, STC2, OLFM1, THSD7A, ANTXR1, NR2F1, TNPO2, KLF7,
MTSS1, NGFR, BAALC, ATP2B4, RAB6B, LONRF2, PPP1R15A, CFC1, ACTR1A, LNPK, GSN, CORO2B, KLHL15, BTG2, CAPN2, ELAVL3, SRSF5, PDE3A, SCG3, MEGF9, CADM4, EIF4A2, ARHGAP36, HLA-C, PON2,
SSR2, PAFAH1B1, IGSF8, AMIGO2, GNG2, NEFL, ATP1B2, SCRN1, GNG4, SPON1, ICA1, SPINT1, LY6H, TNC, TIMP2, MSN, MTSS2, VGF, ATP11A, CACNA1H, PAM, HAPSTR1, HSPA1B, VAMP2, DPYSL2,
STMN2, USP11, NAXD, GAP43, NOMO1, RGS9, NCAM1, CPXM1, PDIA3, SPOCK2, RNF19A, EEF1A2, EDNRB, NHLH1, NAV2, SARAF, TMED10, CTSB, FLNB, CLSTN2, PGGHG, SETD5, TPI1, WSB1, HYOU1,
NSG2, PGK1, BMP1, RNF38, GFAP, SLC6A17, CMTM8, B3GAT1, UBA1, CCN2, DMD, COL6A1, SYAP1, SLC7A2, PCDHGB7, IGFBPL1, NECAB2, CLSTN3, MLLT11, DDR1, CD24, NUCB1, AARS1, MRC2, FEZF1,
ZFP36, TTC3, PLD3, SLIT1, VASH1, DCX, FOSB, EGR1, GPX3, TUBB3, TMEM176B, GNAS, RPS26, NACAD, ATP13A3, PPP1R14C, MUC5AC, NFKBIA, KLF6, ETS2, PCDHB6, C6orf62, MTRNR2L1, TUBB2A, NECTIN3,
SCG2, SAT1, NLRP1, MAGT1, SDC3, SIK1, PCDHGB6, IGFBP4, UNC13B, HERC2P2, PLOD1, IGFBP2, RBM6, KALRN, TOX, PRSS56, NDRG1, DSP, CFC1B, PAPSS2, PCDHB2, ELAPOR1, MT-ND6, AEBP1, PTPRN,
YWHAH, MICAL1, NRCAM, NAP1L3, ADCY2, GRN, DCN, MCL1, CLASP2, GP2, LGALS3BP, MTRNR2L8, PALM, MVP, LRRTM2, HK2, DNER, KLF13, PPIB, ZEB1, KLF10, FYN, SYT13, EIF1AX, SBDS,
CHRNA3, GNAL, RTN4, PROS1, IGF2, TMEM59L, CPD, MTURN, NPDC1, FAM171A1, CTSF, SYT7, PCYOX1, CRLF1, AGPS, DLG5, RBBP7, HS6ST1, PIGT, AFF3, JUNB, BTAF1, IER2, TXNIP, MEIS2,
AKAP6, UBC, MT-ND4L, RGMB, CHCHD2, HLA-A, HNRNPH1, MT-ND2, WASF2, RHOBTB3, LDHA, ALDOA, ABCA2, DLK1, CUL7, TMEM176A, EEF2, PPP1R18, TSPEAR, SLC44A2, ASNS, ATP1A1, AP000769, CDK16, ATF4,
CHPF, MPZL1, IL13RA2, CELSR2, JAM2, CCNI, ATF3, HNRNPDL, CALCA, EBF1, COL1A2, ITM2C, GUK1, PRDX4, PLK2, IFRD1, EMC10, BRD2, MAP1A, SCG5, CTPS2, CNTN2, KIF5C, STMN4, GPM6B,
NOMO2, IGSF3, CTIF, SMOC1, CORO7, CPE, ELMO1, TAGLN3, EIF2S3, FNBP4, PREPL, F13A1, TENT5A, MAST2, CRABP1, SYT11, ATP1A3, DPYSL3, MT-ND4, DDX3X, WFDC2, ECPAS, SLC25A25, FAM174B, GNAI2,
SOX4, TMSB4X, MBNL1, RTL8C, EFNB3, MTRNR2L6, NTRK2, STK32A, ITM2B, DSTN, TBX18, LAMB2, PRPH, BSCL2, C4A, EEF1G, ACTB, ST8SIA2, RAB3B, EZR, ADGRG1, QPCT, NSMF, CHD2, STAT3,
RPL3, TUBB2B, FKBP9, NDFIP1, DLG2, COL18A1, PPP1R3B, RPS4X, CMTM7, CDC42EP4, HPX, MT-CYB, MAGED4B, PAK3, NSG1, RPL5, KDM6A, EFEMP2, RHOQ, GASK1B, CALB1, CHGB, CDHR3, BAZ2B, TGFB2,
HSP90B1, MIDEAS, MT-ND1, TPH1, JUN, CYP26A1, BASP1, SERPINF2, OBSL1, SULF1, AKT3, ALCAM, BCAM, GOLM1, PDGFC, MT-ND5, PTGFRN, CGA, HERPUD1, CANX, KAT6B, CHGA, TP53I11, ELN, MEIS1,
APLP1, PDE8B, CPNE3, KIF1A, SORL1, POMC, TSC22D3, TUBA1A, ITGB8, KCNH2, SLC38A2, P4HA1, TOB1, RPL9, MAP2, PDE10A, CPLX2, SEZ6L, FURIN, NDRG4, HLA-E, SPINT2, TMEM106B, GNAO1, GPRASP1,
SLC29A1, DUSP1, B2M, MYH9, HSPA5, ECE1, PCDHGC3, NTN1, SEMA6A, LAMA5, GNB4, FXYD6, QKI, CNMD, ANK2, NNT, ARPP19, PLEKHG5, CSDE1, RGL3, HADHA, ST18, MYO6, SMARCA1, PEA15,
LRP10, TNFAIP3, EIF1, LARGE2, AFAP1, SEC11C, HEXIM1, QSOX1, KIF5A, DUSP16, INSM1, OS9, CERCAM, SPAG9, DNAJB9, PEG10, GDE1, CAPN5, XBP1, LEFTY2, TIMP1

Down-regulated or lower (496):
ABHD2, ABI2, ABLIM1, AC010970, ACADVL, ACLY, ACTG1, ACTN4, ADAMTS9, ADD3, ADGRL3, ADGRV1, AHCYL2, AK7, AKAP9, ALDH7A1, AMOTL2, ANK3, ANXA1, ANXA5, AP2M1, AP5M1, APC2, APCDD1, APLP2,
APP, ARF3, ARID3B, ARMC3, ATF7IP, ATP2A2, ATP2B1, ATP5F1A, ATXN7L3B, AZIN1, BAG6, BAMBI, BMP7, BSG, C5orf15, CACHD1, CACNA2D1, CADM1, CADM2, CALM2, CAPNS1, CAPRIN1, CBLN1, CBX1, CBX5,
CC2D2A, CCAR2, CCDC146, CCND1, CCNL2, CCNO, CCT2, CCT3, CCT5, CCT6A, CCT7, CDC20B, CDH11, CDH2, CDK1, CDK6, CDKN1A, CDO1, CDON, CELF2, CEMIP2, CEP41, CETN2, CFAP126, CFAP157,
CFAP263, CFAP43, CFAP45, CFAP52, CFAP70, CFAP74, CFAP77, CFAP90, CFL1, CGNL1, CHN2, CIMAP3, CIRBP, CKB, CLTC, CLU, CLXN, CNTNAP2, COL11A1, COL1A1, COL3A1, COL4A1, COL4A2, COL4A6, COL5A1,
COL5A2, COL6A3, COLEC12, CRABP2, CRISPLD1, CTBP2, CTNNB1, DBN1, DCAF7, DCT, DCTN1, DDB1, DDX17, DDX3Y, DHCR24, DHX9, DICER1, DIPK2A, DMRTA2, DNAAF1, DNAI3, DNAJA1, DNALI1, DPY19L1, DPYSL5,
DRC1, DRC9, DYNC2I2, DYNLL1, DYNLT5, DZIP3, E2F7, EDIL3, EEF1A1, EFHC1, EIF3C, EIF3E, EIF4EBP2, EIF4G2, ENAH, ENKUR, ENO1, EPHA7, ESYT1, EVL, EWSR1, EXOC5, FADS1, FADS2, FAM216B,
FASN, FAT3, FBLN1, FBN1, FBN2, FDFT1, FDPS, FGFR1, FGFR2, FLNA, FLRT2, FN1, FOXJ1, FOXP4, FREM2, FSCN1, FSTL1, FTH1, FUS, FZD1, FZD3, GALNT10, GET1, GJA1, GLYR1,
GOLGA8A, GPC4, GPM6A, GREB1, GRIK3, GRINA, GSTP1, GTF2I, GULP1, H3-3A, H3-3B, HACD3, HDLBP, HIF1A, HIPK1, HIPK2, HMGA1, HMGA2, HMGB1, HMGCR, HMGCS1, HMGN1, HMGN2, HNRNPA1, HNRNPA2B1,
HNRNPA3, HNRNPC, HNRNPD, HNRNPF, HNRNPK, HNRNPL, HNRNPM, HNRNPU, HNRNPUL1, HOATZ, HS2ST1, HSBP1, HSP90AA1, HSP90AB1, HSPA1A, HSPA8, HSPD1, HSPH1, HTATSF1, HYDIN, IBTK, IDI1, IFT172, IFT22, IGDCC3,
IGF2BP1, IK, IL17RD, ILF3, INPP5F, IPO9, IRS1, ISYNA1, ITGB5, JAM3, KCNJ16, KDM5D, KHDRBS1, KIF21A, KIRREL1, KLHDC8B, LAMA1, LAMA2, LAMB1, LAPTM4B, LDHB, LENG8, LMO3, LMO4, LMX1A,
LMX1B, LRATD2, LRRC23, LRRC46, LRRN2, LSAMP, LTBP1, MACF1, MACROH2A1, MAP1B, MAP6, MAPK1, MAPK15, MARCKSL1, MATN2, MATR3, MCFD2, MDK, MEST, MGAT5, MID1, MLF1, MLLT1, MMP2, MORF4L1,
MSI2, MSMO1, MT-ATP6, MT-CO3, MTND2P28, MYH10, NAP1L1, NASP, NBPF14, NBPF19, NEFM, NEK11, NELL2, NES, NKD1, NNAT, NOTCH2, NOTCH3, NPM1, NPTN, NQO1, NREP, NTM, NUCLEOLIN, NUDC,
ODAD1, ODC1, ODF2, ONECUT2, ONECUT3, OTX2, PABPN1, PALLD, PARM1, PBX1, PBXIP1, PCDH7, PCDHB5, PCM1, PCSK6, PDE4DIP, PDLIM5, PENK, PFN1, PFN2, PGRMC1, PIEZO2, PITPNM1, PITX2, PKM,
PKNOX2, PLEKHA5, PLPPR3, PLS3, PLTP, PLXDC2, PLXNB1, PLXNB2, PMEL, POLR2A, PPIA, PPP2R2B, PRKAR1A, PRKDC, PRPF8, PRPS1, PRR29, PRTG, PSENEN, PSIP1, PSMC3, PTBP1, PTGES3, PTK7, PTMS,
PTOV1, PTPRO, RAB3C, RABL2B, RAD21, RAN, RBFOX2, RBMS1, RBMX, RCN1, RERE, RFX3, ROBO2, ROPN1L, RPL13, RPL13A, RPL19, RPL4, RPL8, RPLP0, RPLP1, RPLP2, RPS11, RPS12, RPS19,
RPS20, RPS2P5, RPS3A, RPS4Y1, RPS6, RPSA, RSPH1, RSPH4A, RSPO2, RUVBL1, RUVBL2, SAMD5, SAXO4, SCAMP1, SCD, SCD5, SCUBE1, SDC2, SERF2, SERPINE2, SET, SFPQ, SHROOM3, SLC13A4, SLC16A9,
SLC17A6, SLC25A6, SLC38A10, SLC39A8, SLC4A2, SLC7A6, SLIT2, SMARCA4, SMARCE1, SNRNP200, SNRNP70, SPA17, SPAG17, SPAG6, SPARC, SPATA18, SPATS2L, SPEF2, SPPL2B, SPTAN1, SQLE, SREBF2, SRGAP2, SRP9, SRSF1,
SSB, SSRP1, ST13, STIP1, STMN1, STOML3, STT3B, SYNE2, TAX1BP1, TBC1D9, TCF12, TCTN1, TEAD1, TEKT1, TEKT2, TENM3, TENM4, TFPI2, TGFBI, THBS1, TIA1, TLE4, TM7SF2, TM9SF2, TMEM231,
TMEM245, TMEM65, TNPO1, TOP2A, TPBG, TPGS2, TPM1, TPM3, TPPP3, TPT1, TRIM28, TRPM3, TSC22D1, TUBA1B, TUBA1C, TUBB, TUBB4B, UBAP2L, UBB, UBXN11, UCHL1, UNC119B, UNC5D, USP22, USP9Y,
VAT1L, VCAN, VIM, VWA3A, VWA5A, WARS1, WLS, WNK1, WNT5A, XPR1, XRCC5, YAP1, YBX1, YWHAB, YWHAE, ZFHX4, ZFYVE16, ZIC1, ZMYND10, ZNF106, ZNF521
